Organism: Homo sapiens
Source: Enrichr library MCF7 Perturbations from GEO
Set type: genes differentially expressed in MCF7 cells after a perturbation
Resource: http://www.ncbi.nlm.nih.gov/geo/

Up-regulated or higher (310):
ACTB, ACTG1, ACTG2, ACTN1, ADRM1, AGR2, AHSA1, ALDOA, ALYREF, ANXA2, ANXA2P2, AP2M1, AP2S1, AQP3, AREG, ARHGDIA, ATP1B1, ATP5MG, ATP5MK, ATP6V0C, AURKAIP1, B4GALT1, BAIAP2L1, BMP7, BYSL,
C1QBP, CALM2, CALR, CAPN2, CCDC86, CCT2, CCT5, CCT6A, CD44, CD59, CD63, CDK4, CDKN1A, CFL1, CIAO2B, CKS1B, CLIC1, CLPTM1L, CLTB, CLU, CNIH4, CORO1C, COX4I1, COX7A2, COX8A,
CSRP1, CTPS1, CTSL, CYB5B, CYC1, CYTOR, DCAF13, DDIT4, DDX21, DHCR24, DHCR7, DKK1, DNAJA1, DNAJB1, DRAP1, EBNA1BP2, EBP, EDF1, EEF1A2, EGR1, EIF2S1, EIF3K, EIF4A1, EIF5, EIF5AL1,
EIF6, ELOC, ELOF1, EMC6, ENO1, ETS2, F2RL1, FABP5P3, FADS1, FADS3, FARSA, FDPS, FLNA, FUS, G6PD, GAGE2E, GAL, GALNT10, GATAD2A, GDI1, GOT1, HARS1, HAX1, HMGCR, HMGCS1,
HNRNPAB, HSD17B10, HSP90AA1, HSP90AA2P, HSP90AB1, HSPA1A, HSPA1B, HSPA5, HSPA8, HSPH1, ID3, IDH3A, IDI1, IDS, IFI27, IFIT1, IFITM3, IFRD1, IMP4, IRAK1, ISG15, ISG20L2, JMJD6, JPT1, JUNB,
KCTD5, KRT14, KRT17, KRT80, KRT81, LAD1, LCP1, LDHA, LGALS1, LIMK2, LMNA, LOC100130331, LOC388022, LRRC59, LXN, MAPKAPK2, MICA, MIF, MIR1307, MIR21, MRPL12, MRPL17, MRPL23, MRPL41, MRPS15,
MSMO1, MSRB1, MVD, MYADM, MYH9, MYL12A, MYL6, NABP2, NDUFA1, NDUFA13, NDUFAB1, NDUFB10, NDUFS3, NDUFS6, NGRN, NME1-NME2, NME2, NOP16, NSDHL, NUDC, OAZ1, ODC1, PA2G4, PADI3, PALLD,
PAPSS2, PDAP1, PDLIM7, PFDN2, PFKP, PFN1, PFN1P2, PGAM4, PHB1, PHLDA2, PKM, PLP2, PMEPA1, PNP, PNPT1, POLR2G, POLR3K, POMP, POTEE, POTEM, PPME1, PRELID1, PRMT1, PSMA7, PSMB1,
PSMB5, PSMB7, PSMC1, PSMC3, PSMC4, PSMC5, PSMD11, PSMD6, PSMD8, PSMG1, RAB31, RAE1, RDX, RHOC, RIOX1, RNA18S5, RNFT1, RNU4-1, ROMO1, RPL24, RPL26, RPL27, RPL31, RPL35, RPL35A,
RPL39, RPL41P5, RPLP1, RPLP2, RPS10, RPS12, RPS14, RPS15A, RPS16, RPS17, RPS18, RPS18P9, RPS19, RPS21, RPS24, RPS26, RPS27A, RPS28, RPS29, RPS3A, RPS5, RPS7, RPS9, RPSA, RPSAP19,
RRP36, S100A10, S100A11, S100A14, S100A16, S100A6, SCNM1, SEC61A1, SEC61G, SERPINA3, SERPINH1, SF3B5, SFN, SLC25A5, SNORD15B, SNRPB, SNRPD2, SQLE, SRF, SRM, SRRT, SRSF1, SRXN1, SSBP1, SSR4,
STIP1, TAGLN2, TFF1, TIMM50, TIMM8B, TIMP1, TMSB10, TNFRSF12A, TOMM34, TOMM40, TPM1, TRAPPC2L, TRAPPC4, TRIM16, TUBA1A, TUBA1B, TUBA1C, TUBA4A, TUBB, TUBB4B, TUBG1, UBE2M, UBE2S, UBE2V1, UBL5,
UQCRQ, UTP4, WDR1, WDR77, YARS1, YIF1A, YKT6, ZFAND2A, ZPR1, ZYX

Down-regulated or lower (290):
GLUD1, SCARNA7, DHFR, XBP1, GTF2I, IRX3, DDB2, PAIP2, RPL36A, H1-5, RPL15, LOC1720, RANBP9, RBBP7, RPS4X, GABARAP, SLC25A6, NPY1R, LITAF, H1-0, RPL28, LDOC1, IFT46, MRFAP1, EPB41L4A-AS1,
DRAM1, MALAT1, ANXA6, FOXA1, SPOP, SNORA22, LTBP1, GFRA1, PARD6B, RPL13AP5, RPL13A, DSP, NET1, SIAH2, NBPF20, KLHDC3, SDC4, CDV3, NBPF10, BFAR, CTNNB1, CUTA, TRPS1, CRTAP, HMGN2,
HSPB1, ISOC1, ITM2B, EEF2, DDX17, BAMBI, NBPF15, PTMA, HMGB1, NUMA1, NBPF12, TOB1, CHD3, ALDH7A1, SLC2A1, SELENBP1, NDUFS2, H2BC12L, PLPP2, EEF1G, KRT19, ZNF525, AMZ2P1, ERGIC1, HNRNPA2B1,
FLNB, SUMO2, TFAP2C, PDIA3, HNRNPA1P10, IGF1R, LDAF1, CAPRIN1, RRM1, PSAP, SH3BP5, SNORD33, IGBP1, GNAS, TP53INP1, EMP2, TMEM230, TTC39A, EXOC4, MBTPS1, ITPK1, PMS2P5, APP, LAPTM4A, KCNK5,
CREB3L4, ARL6IP1, PNRC1, PPT1, MEPCE, CRIPT, HNRNPK, EIF3L, DDX50, NOP53, NFKBIA, SCIN, TRIM37, H3P6, CDK2AP1, H1-4, TARP, EXTL3, CKMT1A, CANX, PMS2P8, DCPH1, RAF1, MIR622, FBP1,
CHST15, TMBIM6, GATA3, PMPCB, MBOAT1, ANAPC16, RPL4, PTTG1IP, NBPF9, UBE2H, THOC7, CCNI, IGFBP4, EFHD1, GSTM3, SLC38A1, CMBL, EIF3F, OXA1L, HADHA, PREX1, TMEM106C, GMCL1, GPX4, THRAP3,
CLMN, GRHL2, TSC22D3, GREB1, ELAPOR1, PGR, RPL5, PDIA3P1, SPDEF, ETNK2, TMEM59, SNHG29, CHD4, WBP1, NOA1, EIF3E, MAGED2, AMOTL1, EIF3H, ECH1, LTA4H, SLC50A1, NBPF3, ZFAS1, PRMT6,
RN7SK, FAM234B, EIF4B, GUSBP2, H4C5, EEF1A1, FREM2, GNS, HNRNPA1L2, TPD52L1, PRDX3, GOLPH3L, MYOF, GRN, CEP15, NDUFB5, THG1L, KRT18, APEX1, CXXC5, NBR1, CERS2, DHTKD1, PRKAG1, DAZAP2,
TXNIP, MCCC2, RFX5, NHERF1, KDM3B, ATP5MC2, IK, HAUS4, ANP32B, COPA, H2AC21, AIFM1, ST13, HNRNPA1P33, SLC38A2, TP53, IGFBP5, PTP4A2, STARD10, CTDSP2, COX6C, DECR1, PABPC1, IST1, KCTD3,
MYC, MEST, UQCRC2, NBPF19, PPIAL4C, TMEM94, QARS, LOC440434, NBPF1, HBP1, AHNAK, MKRN1, RNF130, CDH1, UPK3BL1, NONO, NBPF14, RHOB, SYPL1, ERMP1, MRPL45, RPL3, SLC39A6, TPT1, ATF6B,
PDCD4, RTN3, MARCKSL1, IGSF3, ERBB3, BTG1, SSBP2, CHD6, CA12, NBPF8, TMT1A, NPEPPS, NAP1L1, RACK1, KRT8, MYB, CD24, DHX40, EIF4A2, RHOBTB3, SERINC3, BCL2L1, OS9, YWHAQ, GMPR2,
ANXA4, RBBP4, CCNG1, PRKDC, CTNND1, EIF2AK1, HNRNPF, H2BC12, ZDHHC16, KLHDC2, BCAS3, NCOA3, RAD21, HUWE1, DCAF11

Gene set: Neuregulin (NRG) 12 hrs GSE69540 mcf7:207
Study: GSE69540
